Organism: Mus musculus (genes given as human orthologs)
Source: ChEA3 benchmark signatures
Content: genes that go up after a single transcription factor is knocked out, knocked down or overexpressed (GEO study)

Genes (232):
ABCG1, ABLIM1, ACTB, ACTG1, ACTN1, ACTR3, ADCY7, ADD1, ADD3, ADGRE5, AKNA, ALS2CL, AMD1, ANK1, ANP32A, APPL2, ARHGAP45, ARL4C, ARPC5, ATP1B3, ATP5F1B, BACH2, BCL11B, BPGM, BPTF,
BTG1, CAPZA1, CBX3, CD47, CD5, CD52, CD55, CD6, CD84, CD96, CDC14B, CDK19, CDKN1B, CNIH1, CNN2, CNOT6, CORO1A, COTL1, CRLF3, CTBP1, CTSW, CYRIB, DDX17, DGKZ, DHX15,
DIPK1A, EEF1A1, EEF1B2, EEF1G, EEF2, EEIG1, EIF3I, EIF3K, EIF4A2, EIF4G2, ENTREP3, ERO1A, ETS1, EVL, FAM107B, FAM13B, FAM3C, FAM78A, FOXP1, FRMD8, FTH1, FXYD5, FYB1, G3BP2, GDI2,
GNAI2, GOLM1, GRAMD1A, GRK6, GSK3A, GSTP1, HMGB1, HMGN1, HNRNPA2B1, HNRNPA3, HNRNPAB, HNRNPK, HNRNPM, HNRNPUL1, ICE1, IGFBP4, IL7R, INO80, ITGA6, ITGB2, ITK, ITM2B, JAK1, JUND, KLF2,
KLHL6, KPNA4, LAPTM5, LAT, LBR, LCK, LGMN, LPAR6, LPXN, LUC7L3, MACROH2A1, MALAT1, MAT2B, MATR3, MGST2, MKNK2, MLLT3, MRTFA, MSN, MTM1, MYH9, MYL12B, MYLIP, NAP1L1, NDRG3,
NDUFV3, NEAT1, NEK9, NTMT1, NUP153, NUP210, OGA, P2RY10, PDCD4, PDE2A, PDLIM4, PELI1, PIK3CD, PNN, POM121, POU6F1, PPP1R21, PREX1, PSAP, RAPGEF6, RASSF5, RBM7, RETREG1, RFLNB, RGS10,
RHOA, RNF125, RNF145, RPA1, RPL10A, RPL11, RPL12, RPL13, RPL13A, RPL14, RPL17, RPL21, RPL22, RPL23A, RPL27, RPL27A, RPL3, RPL32, RPL37A, RPL39, RPL4, RPL7, RPLP0, RPLP2, RPS10,
RPS12, RPS13, RPS15A, RPS18, RPS20, RPS21, RPS23, RPS24, RPS27A, RPS28, RPS29, RPS4X, RPS7, RPS8, RPS9, RPSA, RRAS2, RSRP1, S1PR1, SASH3, SELL, SELPLG, SESN1, SET, SETD1B,
SETD3, SETX, SFI1, SH3KBP1, SKI, SLC12A7, SLC28A2, SLC44A2, SMAD4, SMC4, SNX2, SS18, ST6GAL1, ST8SIA1, ST8SIA6, STK38, TBC1D10C, TCF7, TDRP, TES, TFF1, TGFBR2, TMEM71, TMSB4X, TOMM20,
TRA, TSPAN13, TTC28, TWF2, USP28, YPEL3, YWHAQ

Experiment: STAT1 KO MOUSE GSE38375 CREEDSID GENE 2476 UP
